Organism: Homo sapiens
Source: KEA3, kinase perturbations GEO library
Content: genes that change after a single kinase is perturbed (GEO study)

Genes (313):
PRMT5, CCT6A, RAB32, LOC643287, SARAF, PRDX3, ZNF593, AHCY, RBX1, ZNF706, EIF4G2, PUS7, ERP29, NCAPD3, COX4I1, NSA2, SYNCRIP, HSPA9, UBE4A, RPF1, TFRC, MYCBP2, TIMM13, RPS13, SRSF2,
EIF1, TMA7, PSMB3, NIPA2, SMC1A, ARL5A, HSPD1, LTA4H, ATP1B3, YWHAH, RPA1, MYC, CKS1B, MIF, PSMG1, UTP11, YBX3, PGK1, CCT2, LOC730107, ESD, PLAC8, TXNL1, NOP16, LRPPRC,
PITPNB, SLC39A14, EIF3A, IMPA2, UBB, GLO1, DRG1, PEBP1, TRAP1, GPBP1L1, TUBB4B, RPL32, SNRPD2, GTF3A, COXFA4, HSPA8, DKC1, SSBP1, NOL11, SLC25A5, SLIRP, CCNI, GAL, TFB2M, RHOA,
NDUFAF4, SNRNP25, DDX21, MT2A, GCSH, HSP90AB1, PSMA5, ST13, EIF4A3, NDUFC2, IRF8, HMGB1, UTP20, CST7, RTN3, NDUFAB1, CCT4, RCC1, SNRPF, NPM3, ACAT1, CYCS, PDCL3P5, YBX1, BZW2,
PDIA3, SRM, COQ8A, MEST, SNU13, LOC728900, XRCC5, CFAP298, MRPL35, DNAJC9, NAA15, GPI, SUPV3L1, TMEM33, TUBB, CANX, RUVBL1, TAF9, LYPLA1, RALBP1, MRPL17, EIF3B, HNRNPA1P50, DNAJC2, CIAO2B,
SRPRB, EBNA1BP2, RPL34P27, RRN3, EIF2B1, ENO1, NHP2, SLC5A6, TSLIG3A, RPL10A, NME1, H3-3B, SNRPE, NUCLEOLIN, CAPZA1, C1QBP, CCNC, MYB, CCDC59, APEX1, RUVBL2, DNTTIP2, TMEM147, CCT7, CCDC86,
UNG, LPXN, TUFM, TXN, MT1X, HSPH1, ERGIC2, GHITM, ATP5MC3, CTSG, NDUFS5, PDHA1, PRMT1, LOC643576, DEFA3, CREG1, CFL1, PPP1R14B, SSR1, SRP14, LSM7, ME2, ZNHIT3, SUMO2P3, COX5A,
NPM1, HYPK, MTHFD1, AK2, SLC35F2, PRDX1, MRPL15, CEBPA, COX6A1, WDR12, SLC7A5, MRPS30, LRRC59, AIMP2, NDUFB2, NAE1, RPL23A, CENPU, ATP5PB, PRDX6, FBL, SOD1, SUMO4, FABP5P2, TRIAP1,
PSMB7, DNAJC12, UBAC1, TIMM10, PTDSS1, PSMA6, PSMA3, CHORDC1, GPX4, POM121, NDUFB3, EIF3K, NUP43, SUMO2, NAT10, DENND10, GYPC, P2RY2, MTHFD2, CCT8, MRPL3, SLC39A6, PARK7, EXOSC5, MTIF2,
UTP6, ECHS1, DDX39A, RSL24D1, LAPTM4B, NOL7, KARS1, FKBP4, SRGN, ASS1, MRPL4, ARPC2, TMSB4X, GSPT1, PTMA, GARS1, HSPE1, SERBP1, NME1-NME2, ELANE, TNFAIP6, PPIH, NCOA4, NDUFC1, MPO,
BZW1P2, HINT1, BOLA2, SLC35B1, LDHB, MPHOSPH10, PPA1, IMPDH2, BEX1, PSMD3, WDR83OS, TSN, TRIM69, MPHOSPH6, REXO2, MCM6, ATOX1, CLTA, MRTO4, TXNRD1, RPL19, STRAP, PTBP1, PAICS, BAG1,
SPCS1, DDX1, PFDN2, ODC1, HSP90AA1, HMGN3, CSE1L, PRG2, ATIC, ADSL, SSB, USP14, ILF2, COX7B, PRR13, ADI1, HMGN1, RRS1, RACK1, DDX10, ATP6V1G1, LDHA, ALCAM, DCTPP1, ARHGDIB,
PRDX4, RBPJ, CALR, EIF3D, ALG5, CD302, POLR2I, IARS1, PHB2, BCAS2, PRTN3, ERH, RAP1A

Set: GSK3A KD HUMAN GSE35200 SAMPLE 205
